Silenced gene: FAM133B
Species: Homo sapiens
Database: CM4AI KOLF21J CRISPRi Gene Perturbation Atlas, Harmonizome

Up-regulated genes (234):
ABCC11 ABCG5 ABHD1 ACADL ADAMTS9 ADGRE3 AGXT2 AKAP10 AKAP14 AKR1C2 ALDH1A1 ALDH4A1 ALS2 ALX3 AMER2 AP2A1 APOBEC1 AQP3 ARMC12 ARSI ASB16 ASPG ATP5F1C AVPR1A BCL2L12
BDKRB2 BTBD19 BTG4 C12orf71 C1orf202 C3orf80 C5AR2 C6orf118 CACNG1 CAPN9 CATSPERD CAVIN4 CBLIF CD248 CD27 CD70 CD79A CDC20B CDH12 CDH17 CDK20 CEBPA CETN2 CFAP141 CFAP45
CHCT1 CIB2 CLDN34 CLEC12A CLEC14A CLPTM1 CLXN CMTM2 COL9A2 COX6A2 CPB1 CPED1 CREM CRTC2 CSNK1G2 CTXN1 CUL4B CXCR6 CYP3A4 CYP4F22 CYSLTR1 DDX51 DEGS2 DFFA DHH
DNAH1 DNAJC16 DNAJC5G DPRX EDN1 EFCAB9 EFCC1 EMCN EXO1 FBLN7 FEN1 FGF17 FKBP6 FMR1NB FRG2C GAB3 GABBR2 GABRA1 GABRB1 GAD1 GOLGA8H GRXCR2 GSTM5 GTF2A1L H2BW1
HLA-DMB HOOK2 HSH2D IHO1 IL2RB IL36R INHA IRAG2 IRF4 IRX3 ITIH4 ITM2C JHY KASH5 KCNH4 KCNMB1 KCNS1 KIF12 KIFC2 KLHL31 KLK4 KMO LAIR1 LCAT LHX1
LIMS3 LONRF2 LPCAT2 LRRC24 LRRC32 LRRC74A LTB MAP3K14 METAP1 MLH1 MMP27 MPL MS4A12 MYH6 MYO1G MYPN MZB1 NLRC3 NME5 NPFF NPIPB7 NPIPB8 NR3C2 NTF4 NUDT18
NXPE4 OASL ODAPH OLAH OR52H1 OVOL3 P2RY11 PAX5 PCDHA13 PCGF1 PDZD2 PIK3R3 PIK3R6 PKHD1L1 PKLR PLA2G4A PNCK PNMA6A POTEJ PPP1R8 PRAM1 PRDM6 PRM1 PROKR1 PRR14
PRR22 PRR35 PRRT1B PRSS41 PSAT1 PSTPIP1 PTGER2 PYCR2 R3HDML RANGAP1 RAPGEF5 RBM11 RBM17 RGPD5 RNF41 RRP7A S100A5 SAA4 SERTM1 SFRP5 SLC17A7 SLC22A16 SLC22A17 SLC26A3 SLC6A3
SMARCD2 SPHK1 SPTAN1 SRD5A2 STYXL2 SYT15 TACSTD2 TAS2R4 TCEA3 TEX48 TFPI TGFBI THNSL2 TM4SF1 TMC8 TMEM236 TMEM255B TMOD1 TMPRSS7 TNK2 TNS4 TOMM7 TSPAN1 TTBK1 UFC1
UPK3B USP7 XKR3 YWHAB ZC3H6 ZEB2 ZFPM2 ZGLP1 ZMYND12
